Organism: Homo sapiens
Source: Harmonizome dataset Tahoe Therapeutics Tahoe 100M Perturbation Atlas
Set type: drug perturbation
Association: gene-drug perturbation associations by differential expression of gene following drug perturbation
Measurement: gene expression by RNA-seq

Increased expression (100):
STC1, TFPI2, TPT1, HLA-B, FAM20C, HMGA2, ABL2, EXT1, AGAP1, KCNMA1, HLA-C, SLC6A6, LOXL2, ASPH, RAI14, PARP14, MMP14, SLC39A14, FMNL2, ARHGAP35, RALY, STK10, TIMP3, TMEM158, IL1B,
GRB10, NPAS2, CD44, SPTBN1, EGR1, ZSWIM6, IER3, SP100, SMYD3, CTSB, COL4A2, SMAD3, HPCAL1, IQCJ-SCHIP1, CAVIN1, RPL26, SQSTM1, RASA3, ZBTB38, SPOCK1, MCL1, COL1A1, NRIP1, CXCL8, XAF1,
USP34, EMP1, MTSS1, ZMIZ1, EPAS1, SLC25A37, INTS6, RPL37A, IFI6, THBS2, ANGPTL4, FNIP1, HLA-E, STAT1, ERRFI1, ANKRD10, HSPH1, SLIT2, SPSB1, AHNAK, RPS8, KDM3A, FGFR1, AGBL1, RPL35A,
HIVEP2, NAV2, ITPR1, NUFIP2, CD109, PCBP3, WNT5A, COL6A2, MAD1L1, STK4, RPS25, SYNDIG1, FLNB, H2AC6, PALM2AKAP2, ANO6, NCOA3, CCDC138, RUNX1, ROBO1, SEPTIN9, LRRC23, RPS27A, HNRNPA2B1, NABP1

Decreased expression (100):
VIM, SPARC, FN1, TMSB10, FTL, POTEF, SERPINE1, B2M, PKM, NRP1, COL6A1, PDIA3, TPM1, S100A6, HSP90AB1, MEF2A, MARCKS, DSTN, UBC, SETD5, GOLGA4, CENPF, LDHA, PABPC1, CALD1,
TIMP1, RPS19, FRMD4A, NDRG1, MSN, UBA6, IFIT2, ACTR3, FKBP1A, TOP2A, ITGA11, TFG, IGFBP3, CBX3, PDIA6, TAGLN2, HSPA5, PFN1, DLG1, RBPJ, CDKN2A, ASH1L, SEPTIN7, MYH9, P4HA1,
UACA, ZBTB20, ACTR2, TPM4, TAPBP, LUC7L2, SON, ZFP36L1, YWHAZ, PHLDB2, PDXDC1, SRSF11, RBMS3, GARS1, FNDC3B, NFKB1, MYADM, NKTR, SMC4, RTN4, ENO2, TNS3, SMG1, TMEM87A, TRA2A,
PNRC1, TPX2, WASF2, ABCA1, TENT5A, HSP90AA1, C1R, MKI67, SF3B1, HSP90B1, RPLP1, PPP1R12A, LOC112694756, EPSTI1, ITCH, SET, RPS6, AXL, TPI1, ACTN4, FAM193A, LRRFIP2, PMEPA1, SREK1, ZC3HAV1

Set: Lapatinib ditosylate_RPMI-7951
Lapatinib ditosylate perturbation in RPMI-7951 cell line (Tahoe Therapeutics)
